CPC006 OV7 6H-BRD-K59470558-10.0
Homo sapiens, Enrichr library LINCS L1000 Chem Pert

Set type: genes differentially expressed after treatment with a drug or compound
Resource: https://clue.io/

Up-regulated or higher (74):
ADARB1, ADGRE5, APEH, APLNR, ARHGAP28, ASAH1, ATP2B3, ATP8B2, BAG3, BEX4, BIN3, BLK, BNC2, BRF2, CCHCR1, CCZ1, CD163, CLEC16A, CNOT6, COX7A2, COX7B, CTRB2, CYLD, DDB2, DNPH1,
EAF2, ECPAS, EID1, FBXO41, FGA, FZD9, GATA1, GPC1, HADHA, HDGFL3, HGD, HRC, HSPG2, ID4, IDH1, IFT122, IFT74, IGF2R, IGHM, IL12A, ITGA5, JMJD7, KAZN, KHDRBS1, KHDRBS2,
KIF15, KRT31, LAPTM4A, LEPR, LHX1, LOC145678, MBNL1, MLNR, MRM1, NPAS2, NRIP3, OASL, PHC1, PUS7L, PYCR3, QTGAL, RBMS1, SPAG1, TAF6, TBPL1, THTPA, USP22, WDR7, ZNF10

Down-regulated or lower (63):
ADAM17 ADAM28 ADAR ADRB2 AHCYL2 ARHGEF4 ARPP19 ATN1 BLOC1S1 BTNL3 CASP6 CCDC92 CCL5 CD84 CDC25B CENPS CEP83 CERS4 CFLAR CMKLR1 CR2 CYB5B CYP2A7 DUSP3 EDEM1
EHD1 EHMT1 EPHA3 ESR1 FAM149B1 FOSL1 FOXG1 FPGS FXYD5 GYG2 GYPA H3-3B HESX1 HGF HNRNPL HOOK2 IL13RA1 ITGB5 LDB3 MAPKAPK2 MIF MRPS16 PGGHG POLE2 PPFIBP2
PPIL2 PPP2R5A RAI14 REX1BD SMARCA4 SNHG20 ST8SIA3 TALDO1 TANC2 TMCO1 TSPAN3 UBE2J1 XK
